retrorsine
Homo sapiens, DSigDB

Evidence: expression signature from Connectivity Map microarrays

Down in PC3 cells (1):
- LINC00273 (long independently transcribed non-coding RNA 273)

Up in PC3 cells (1):
- ATM (ATM serine/threonine kinase)
